Shows Failing Non-Failing Heart GSE71613 2
Homo sapiens, Enrichr library RNAseq Automatic GEO Signatures Human

Study: GSE71613
Set type: genes differentially expressed between conditions of a GEO RNA-seq study

Up-regulated or higher (250):
EXOG, CP, USP46, YPEL2, ECT2L, SEC31A, RUNX2, ECM2, SMYD2, ZMAT1, IGFN1, ERVMER34-1, DTX4, ITGA9, LAMA2, VPS8, GAB2, MME, AC008522.1, PRKAR2B, ZNF844, ADAM22, NSG2, AGTR2, PRICKLE1,
C14orf132, CENPA, MYH10, GFPT1, NCR3LG1, ZNF441, TRIM52, DDI2, P3H2, XIRP2, DNAAF3, PAFAH2, INPP4B, TRIB2, NRAP, KIT, ATP10D, GALNT17, GCNT2, CRACD, GAB1, ANGPTL7, GDF7, SUSD5, GOLGA6L5P,
SNHG28, PHLDA1, FGF1, ATRNL1, PER3, MYO5B, TEF, CDH11, F2R, CYS1, MDFIC, XPR1, GRIP2, COL9A1, OGT, CAPN14, ARHGAP42, RNF38, FAP, ABAT, PKD1L2, CCDC93, HAS3, DGKI, TLE4,
KCNA4, TBC1D3C, RPL23AP47, FMNL3, RNF216, STRN, KIF13A, CNNM2, TRPV3, SLC8A1, BACH2, FMOD, TSC1, COMP, CHRNE, SLC25A29, NAPB, SEMA6D, RANBP17, PRKAR1A, LPL, SLC26A4, MAFK, COL21A1, TMEM116,
AC255093.2, AASS, ITGA10, MAML3, CH17-472G23.4, DSC1, MDK, PNISR, TRIQK, SLC30A2, SYTL5, KLHL3, ETV5, SFRP4, NLGN4X, SLC16A9, CTXND1, RBM33, ARHGAP24, ABHD18, RP11-166B2.1, PENK, SSXP10, CX3CR1, RP11-159J3.1,
PTCH1, ALDH6A1, F3, ZNF704, MYPN, AC241377.1, CILK1, KCNJ2, COL8A1, CECR2, JAK2, PDGFD, RP11-126O22.1, RTL3, RASL11B, RASSF10, MIPEP, ARHGAP33, SEPTIN11, RHOBTB1, ASPN, UACA, LIN9, RSRP1, MTCL1,
RASAL2, HSPA2, FRZB, MAP4, MTURN, TMEM140, SLC16A5, PIK3IP1, AKAP6, LEFTY2, SLC16A12, OGA, SLC25A45, OR2C3, SHC4, SLC2A12, DST, CFAP61, EPHA3, ACOT11, FNIP2, SVEP1, SRRM4, STX16, HCN2,
TRAK2, PLCH1, GLDN, FIBIN, FMO2, CCDC150P1, UBN2, SPP2, ZBTB1, MAP3K7CL, POSTN, IFIT2, GBX2, ZNF224, DOP1A, RP5-1173I20.1, SPECC1, RNPC3, KMT2A, ASPM, PLXDC2, SORBS2, PDGFC, FNDC1, CCND1,
ALDH1A2, HAPLN1, ART4, BMP3, THBS4, DLGAP1, PROS1, SYT12, LTBP1, PHLDB2, AL589743.1, MYO1D, MECOM, EXOC6B, DMC1, ASB18, YPEL1, SLC7A6, OMD, RNF103-CHMP3, GATM, PRDM5, RHCG, HLF, CSPG4P13,
ROR1, PUM1, AL354822.1, NRK, SLITRK4, NPR3, CRIP3, GUCY1A1, GNLY, PLCE1, ZNF385B, TENM2, CSPG4P11, RP3-449O17.1, XAF1, LRRC2, GPRIN3, TMEM119, TNMD, CRYM, TBC1D3E, NOTCH2, PEAK1, LAMB1, TCP11L2

Down-regulated or lower (250):
KCNN2, AK1, SERPINB6, SOX18, MYLK2, NT5DC2, NFIL3, SPNS2, LPCAT4, BDKRB2, STEAP3, SLCO4A1, TMEM70, ARHGEF4, MEDAG, DBN1, SMCO4, LARP6, MTERF3, FAM78B, LITAF, F5, PEDS1, PIRT, SHOX2,
ACTB, SERPIND1, PLEKHO2, TUBB, DHRS9, SKAP2, IGFBP4, FOXG1, BMAL1, MYC, KCNJ5, RUVBL1, ADAMTS4, KCNMB1, CD248, C11orf96, RASIP1, THBD, MT3, HINT1, IER3, RBM38, INHBA, FGFR2, PIM1,
KB-226F1.4, GSTT1, CYB561, LMAN1L, PLTP, SNAI1, KLF2, RSPO4, ZFP36, BTG2, KCNA3, RARA, DUSP10, AKR1B10, CRACR2A, FOSL2, CA14, HSFX2, S1PR2, SH3KBP1, GRB14, VTN, ACKR1, FAM110D, EPN3,
WASHC2EP, STK40, NXN, CEBPD, ATP1B3, H2AZ1, AKR1B1, GABRB3, GPR4, SEMA6B, ALDOC, SUSD4, SLC22A17, RGS9BP, RGMA, RAB5IF, BAD, PHGDH, NPPC, PPIL1, EPHB2, LDHA, ULK4, PGA3, UTP11,
RNF175, TRAC, FAM20C, LYVE1, INSYN1, DDIT4L, KLF4, SMIM12, TUBB6, ENDOG, YARS1, STC2, CMTM5, TUBB2B, MMP15, BIN1, ADAMTS17, CIB2, PDE4D, KHDC1, HOXA4, SMTNL2, HVCN1, SFRP5, OSR1,
PI15, CREM, SOX17, PTDSS1, SRGN, MSX1, BCL3, MYH6, MAFF, TOGARAM2, RHBDL3, DESI1, PYGM, REPS2, IL15RA, KLHL41, FAIM2, RNF122, ADAMTS1, RP11-745O10.4, RHOU, FAM222A, ACTA2, NR4A1, LRMDA,
NAMPT, CREB3L1, GATA5, TESC, TAGLN, MYL7, RAB15, CACNA1G, TMT1B, PGA5, ELL2, GCH1, RP11-644F5.10, HAS2, SLC7A5, TPM4, ADAMTS8, RAP1GAP2, TAMALIN, SRRM3, NPAS4, ADAMTS15, NFXL1, WASHC1, SERPINA3,
GPT2, TRAJ44, HMBS, ENTREP2, MYL4, RARRES1, VSTM2L, GFPT2, RASL12, UAP1, CAMK2N1, TUBA1C, LPAR1, SLC25A25, CRISPLD2, LRRC37A, PPP1CC, SNX22, TUBB2A, PPP1R1A, GADD45G, SLC25A26, TMCC2, NKX2-5, GPRC5A,
KCNIP2, INHBB, CADPS2, STARD10, FOXF1, ACTG2, NR4A3, MZT2A, HCN4, NDRG1, ELANE, GADD45B, CHL1, SEMA3F, RP11-570J4.1, SOCS3, FAAH, VSIR, CPLX3, EIF3EP2, SIRT2, JUNB, VPS37B, TRAJ39, TAC1,
CFAP45, PKDCC, HRH2, KPNA2, RASD1, LRP1B, LRRN3, ATF3, PRDX1, S1PR3, LRRC42, FBLIM1, ADAMTSL4, VASP, VMP1, CLSTN2, RHAG, ADGRG1, IRAG1, CBARP, ADORA1, GLA, S100A16, LMOD1, EIF4HP2
